# BRD-K25662647_FU_JMBII105B_A375_6.0_h_10.0_um

Organism: Homo sapiens
Source: Harmonizome dataset LINCS L1000 CMAP Signatures of Differentially Expressed Genes for Small Molecules
Set type: small molecule perturbation
Association: gene-small molecule associations by differential expression of gene following small molecule perturbation
Measurement: gene expression by L1000 assay

Increased expression (46):
1060P11.3, GLUL, NFIL3, STC1, MMP1, PGF, KIF1B, SERPINH1, TPP1, LOX, SLPI, UCHL1, HMOX1, GOLGA8A, G0S2, CTSB, CCND2, UCP2, FAM171A1, TNFRSF11B, NTRK2, PLPP3, KRT15, TDO2, NUPR1,
STC2, CHI3L1, AHNAK2, NEO1, SCG5, SLC7A8, PFN2, TSPYL5, CHI3L2, SCUBE2, CCL4, OXTR, ZMAT3, PIP, KRT17, VCAM1, HSPA6, FOLR1, AQP1, KYNU, GCLM

Decreased expression (44):
- ALDH1A1 (aldehyde dehydrogenase 1 family member A1)
- C7 (complement C7)
- PCNA (proliferating cell nuclear antigen)
- STK39 (serine/threonine kinase 39)
- CTSH (cathepsin H)
- LRRC59 (leucine rich repeat containing 59)
- FGFR3 (fibroblast growth factor receptor 3)
- S100A10 (S100 calcium binding protein A10)
- MYOF (myoferlin)
- C1orf116 (chromosome 1 open reading frame 116)
- TUBB2A (tubulin beta 2A class IIa)
- DPYSL2 (dihydropyrimidinase like 2)
- PMM2 (phosphomannomutase 2)
- PRNP (prion protein (Kanno blood group))
- HOXA10 (homeobox A10)
- TNS3 (tensin 3)
- ANXA3 (annexin A3)
- TOB1 (transducer of ERBB2, 1)
- IER3 (immediate early response 3)
- SPINK1 (serine peptidase inhibitor Kazal type 1)
- TOX3 (TOX high mobility group box family member 3)
- PHLDA2 (pleckstrin homology like domain family A member 2)
- EXT1 (exostosin glycosyltransferase 1)
- DUSP6 (dual specificity phosphatase 6)
- NEDD9 (neural precursor cell expressed, developmentally down-regulated 9)
- MBNL2 (muscleblind like splicing regulator 2)
- CAV1 (caveolin 1)
- SNRPB (small nuclear ribonucleoprotein polypeptides B and B1)
- JCHAIN (joining chain of multimeric IgA and IgM)
- F2RL1 (F2R like trypsin receptor 1)
- HES1 (hes family bHLH transcription factor 1)
- LIMCH1 (LIM and calponin homology domains 1)
- TFRC (transferrin receptor)
- HPGD (15-hydroxyprostaglandin dehydrogenase)
- G3BP2 (G3BP stress granule assembly factor 2)
- VAMP8 (vesicle associated membrane protein 8)
- CYCS (cytochrome c, somatic)
- MRPL33 (mitochondrial ribosomal protein L33)
- ZDHHC11 (zDHHC palmitoyltransferase 11)
- PLN (phospholamban)
- RFC2 (replication factor C subunit 2)
- ADGRG6 (adhesion G protein-coupled receptor G6)
- FBXL12 (F-box and leucine rich repeat protein 12)
- CARD10 (caspase recruitment domain family member 10)
